28d CBP
Rattus norvegicus, Enrichr library TG GATES 2020

Set type: genes differentially expressed in rat or human cells and tissues after a compound
Resource: https://toxico.nibiohn.go.jp/english/

Genes (386):
Shld2 Olr59 Tmco6 Trim24 Slc22a5 Acsm5 Pla2g12a Csrp2 Il1a Ccnb1 Scly Cfd Zfp317 Lrrc32 Eppk1 Il6r Sh3bgrl Mmp2 Inhbe Ltbp4 Id1 Mdm2 Rad54l2 Tmem144 Slc16a12
Stat3 Bcl2l11 Foxo3 Nedd9 Hdac2 Ppara Cavin2 Zdhhc23 Sik2 Lepr Lox Hacl1 LILRB4A Spin2b Igfals Pcsk6 Jam2 RT1-CE5 Lss Cmya5 Tsc22d1 LOC100912602 Osbpl3 Pdgfrb Mup4l1
Psma7 Axl Cdc50b Retreg1 LOC100912167 Fhit Marveld1 Toe1 Grm8 Paqr9 Pias3 Hsd17b7 Serpina7 Jam3 Atp6v1d Sqle LOC102549726 N4bp2l1 Edc3 Ccdc125 Slc4a4 Sds Irf9 Prkaca R3hdm2
Hnrnpu Ankrd33b Cpt1a Atxn1l Pptc7 Vgll4 Il1rap Gtse1 Ccar1 Rsrp1 Slc27a5 Aebp2 Gas5 Pctp Rapgef5 Fkbp5 Sdr42e1 Pla2g2d Spring1 Slc46a1 Adgrg6 Tyw1 Ces1d Rhpn2 Ifnar2
Erg28 Klrg1 S1pr2 Spats2l Lyve1 Pla1a Eif4ebp3 Lipa Zfp688 Slc22a8 Cavin3 Slco1a6 Glyatl2 P4ha1 Slc13a4 Junb Gpnmb Ppm1l Nectin2 Pcdh18 Aen C2h4orf46 Prkra Cacna1f Nrg1
Napsa Nox4 Nudt4 Lama5 Tle1 Rgs4 Steap3 Prmt2ip Arl6ip1 Gdf15 Hao2 Cdc42ep4 Nat8 Inhba Pdgfc Sh3bp5 Clec9a Nr1d2 Dact1 Tek Acer2 Rapgef4 Ppp1r9b Lgals3 C18h18orf54
Akr1c3 Clec4f ALDR5 Adora2b Slfn3 Cyfip2 Gsta3 Cd320 Cgn Gadd45b Cdh17 Polg2 Ect2 Stac3 Fabp4 Gjd3 Ildr2 Sdc4 Flvcr2 Nrep Nr0b2 Arrdc4 Igfbp2 Arhgef26 RBM12B1
Gls2 Cxcl1 Lgals9 Cflar Rcan1 Arhgef3 Reln Degs1 Edem1 Plxna1 LOC100911030 Pkdcc Oas1a Kiaa0040 Abtb3 Obp3 Cdkn1a Ajuba Proser2 Hspa4l Spice1 Cep70 Fmo5 Crem Elovl5
Helz2 Hectd1 Eva1a Tyms Klf9 Col13a1 Echdc1 Gucy1b2 Ly6e Ccnd2 Nr1i3 Ripk4 Fndc4 Pklr Pim3 Slc44a1 Mertk Zfp354a Tmem64 Slc16a1 Ifit1 Acsm2 Sirt3 Crybg2 Usp2
Slc16a10 Chd1l Wfdc21 Irf2bp2 Hsdl2 Kiaa0232 Cyria Mgll Slc38a2 Il13ra2 Rnf152 Vnn1 S1pr3 Nampt Oasl2 Pmp22 Tsx Dennd3 Abi3bp S100a4 Ddit4 Dennd2a Acbd6 Fyn Csrp1
Prss32 Dnajc24 Neu2 Fam13a Icam1 Enc1 Lbp Foxa2 Lrp11 Anks1a Atf7ip Rasgef1b Sult2a6 Zfp90 Pnn Fcna Aldh1a1 Ca3 Igfbp1 Pmpcb Ccnl2 Ptprf Thoc5 Klhl18 Cry1
Otub2 Ppp2r1b Dram1 Ednrb Trib1 Lpin1 Cyp27a1 Cyp26a1 Klf13 Irf7 Rnf144a LOC501038 Foxa3 Tceal9 Slc44a4 Fgf1 Stx2 Alox15 Chmp4c Pabpc1l2a Stbd1 Gramd4 Poteml2 LOC134484068 Unc5cl
Mtmr7 Cd14 Nectin3 LOC102554796 Slc25a48 Ssx2ip Cmtm6 Rpp38 Vxn Igfbp3 Elapor1 Pitpnc1 Ifi27l2a Foxh1 Gbp7 Rgs5 Lrp3 Psmb10 RT1-S3 Mab21l3 Chka Tbc1d10a Dapk1 Lyst Robo2
Mapkapk2 Ppp1r26 Nhej1 Rsad2 Per2 Ablim3 Sgsm3 Apol7a Il6st Simc1 Klf3 Nrcam Adipor2 Nr1d1 Lgr4 Chchd6 Mllt3 Hmox1 Coro1a Cdc20 Flcn Rbms1 Sema6a Mims2 Ugt2b34l1
AMD2 B4galnt1 Skil Rgs16 Tspyl4 Tp53inp1 Tnfaip3 LOC102548267 Papss2 Cyp2u1 Ca1 Socs2 Mfhas1 Aldh1b1 Ripply1 Lrig3 Sall1 Sesn1 Arl4a Sulf2 Nrbp2 Pik3r1 Usp18 Tsc22d3 Ccng1
Pcdh17 Ip6k2 LOC100366216 Sgk1 Tom1l2 Mgmt Rbm39 Rtp3 Wasl Mybl1 Klf15
